Organism: Mus musculus
Source: Enrichr library HDSigDB Mouse 2021
Set type: gene signatures collected for Huntington's disease research
Resource: https://www.hdinhd.org/

Genes (44):
Abt1, Adcyap1, Alad, Arhgap26, Arid5b, Atl2, Camkk2, Casp6, Cbln3, Cdk19, Celf2, Clint1, Cryab, Exph5, Fkbp8, Gdf10, Gja1, Grin1, Grm4, Htt, Kcnip4, Mien1, Mlf2, Mobp, Nab2,
Phc3, Pign, Plcb3, Pm20d1, Ppp2r1a, Prrt2, Rasal1, Rims4, Rragb, Sparcl1, Spock3, Synpo, Syt3, Syt7, Tcerg1, Tmem67, Tns1, Tspan2, Uqcr11

Set: Down-regulated Proteins In Cerebellum Of 10 Mon HD Q175 Mice Vs Q20 PXD005526
